LJP006 MDAMB231 24H-AT-7519-10
Homo sapiens, Enrichr library LINCS L1000 Chem Pert

Set type: genes differentially expressed after treatment with a drug or compound
Resource: https://clue.io/

Up-regulated or higher (81):
CFD ISG15 CD3D GUK1 AZGP1 ALDH5A1 FMO2 AQP1 CTTN ASPN DHCR24 CD52 VWF HLA-DQB1 DSP CEMIP NEFL GGH COL9A3 MFAP2 COL3A1 CILP CD320 THBS4 PON2
A2M NUPR1 IFRD2 IFITM1 ATP6V0B RBP1 UQCR11 SPON2 ENPP2 REG1A CD59 H1-2 CDKN1C EGR1 IFIT1 ITM2A CXCL8 HLA-DQA1 ITM2C CD48 DNPH1 AQP9 XIST HEY1 NDUFA7
CCL20 IL7R ADH1B FABP5 TYROBP ATF3 EGFL6 PTPRC CHI3L1 LSM5 PRAME SERPINF1 IGFBP2 DLK1 IFI27 PCSK6 COL5A2 IFI6 SERPING1 SLPI MSX1 CYP2J2 ID3 IGHM CFI
FABP4 SELENOP RGS5 AKR7A3 GUCY1A1 PTGS1

Down-regulated or lower (68):
ZMIZ1, RAE1, TMPO, MTCL1, PLAC8, USP22, MYBL1, CEACAM5, UGCG, VAPA, CCNA2, TFAP2C, PDE4B, PCNA, NOTCH2, CEP55, WSB1, RASA1, FBL, APOBEC3B, BTG1, ELF5, MYO10, ARF6, MAFF,
FOSL1, TIPARP, SNRNP40, DDX3X, PLK2, TIMM9, MSMB, IRS2, OXA1L, LASP1, SLC5A3, TNFRSF21, PLK1, MCM3, TACC2, TRAM2, SMAD3, HSPA8, SLC16A3, WDR6, TXLNA, AURKA, XPO7, FZD7, NPY1R,
GABRP, SLC20A1, NET1, EIF5A, RNPS1, CDC42EP3, YWHAE, CDC20, SLC43A3, PTX3, CST1, HLA-DQA1, DKK1, RPS11, TM4SF1, KRT7, TRAPPC3, EED
